LJP005 BT20 3H-radicicol-0.12
Homo sapiens, Enrichr library LINCS L1000 Chem Pert

Set type: genes differentially expressed after treatment with a drug or compound
Resource: https://clue.io/

Up-regulated or higher (22):
BAG3 CCL5 CD8A COL9A2 DNAJB1 ENO2 FN1 GZMB HLA-DQA1 HSP90AA1 HSP90AB1 HSPA1A HSPA6 HSPA8 HSPD1 HSPH1 JMJD6 NEBL RHOB S100P SFN TUBB2A

Down-regulated or lower (25):
APOD, ASPN, AZGP1, CD24, CD36, CFI, CFLAR, COL3A1, COMP, CSGALNACT1, FRZB, GGCT, LTF, LXN, MMP7, POSTN, SCGB2A2, SFRP4, SGK1, SULF1, TFAP2B, TFPI2, TM4SF1, TPM2, VTCN1
